# K562 RUXOLITINIB 100NM 24H

Organism: Homo sapiens
Source: Enrichr library Sciplex Drug Perturbation Signatures 2025
Set type: genes differentially expressed after treatment with a drug or compound
Resource: https://jaspar.elixir.no/

Up-regulated or higher (498):
OSBP, RICTOR, FKBP14, MARCHF7, ZNFX1, LTAP1, ANTXR2, TENT2, HECTD1, OGA, AHCYL2, SNX9, TMEM164, MTOR, AUNIP, NMT2, COPG2, RFX7, SLC66A1, TOP2A, COPA, N4BP2L2, FBXO42, RTN4, NCBP3,
MAML1, EP300, ZCCHC7, SETX, RPS6KA3, PTGES2, TGFBR1, IMMP1L, ABHD5, CMBL, ABCC4, TOX4, PSEN1, MIPOL1, AKAP1, NAA25, NUP155, COLGALT2, DOCK9, LRRFIP1, COX5A, GLE1, DDX56, SEC31A, IL6ST,
PRDM2, EIF4G3, RPL23, LTN1, RSL24D1, POLE, RNF41, XPO4, EPB41L2, IP6K1, CHSY1, BTN3A3, TTI1, AGO3, ACVR1, TAX1BP1, SERBP1, RABEPK, LIMS1, PKD1, CHD4, ERGIC1, UBE3C, TMEM192, NAV1,
PRDX5, BMP2K, XRN1, DHRS3, HECTD4, DNAJC2, GIGYF2, ZBTB20, HMG20A, ATP11B, PDS5B, MEGF9, PSME4, PITRM1, DMWD, MYO9A, NUP214, PAPOLA, BICD1, EMSY, CAMTA1, RNASEH1, USP45, TBC1D4, ZSWIM6,
NAMPT, SMAD2, MUSK, PPP2R2A, CLEC16A, FBXO17, HERC4, ECE1, CAPN2, GDI2, NVL, PRRC2C, SLC25A33, MPHOSPH10, PSMD11, ABO, FLNA, VMP1, ZNF346, TUBGCP4, MTCL2, RREB1, MBNL1, MAN1A1, XPO5,
CTCF, KLHL23, CDK19, ACTN4, KPNA6, CDC23, ENOSF1, PTPN2, HM13, TFPI, CDK6, MCM3AP, DGKH, EIF1AX, DDI2, OXSR1, NUMA1, PCMTD1, GNAQ, CCS, RUNX1, SETD2, ANKRD13A, SPDL1, THRAP3,
NRIP1, KPNB1, PDE7A, ACTL6A, ASCC2, STIL, ZNF850, FDFT1, PKN1, UBN2, ALKBH5, FBXO28, WDR33, POLR1D, ATF6, SCAF8, ZNF721, GMPR, HBE1, RNF138, FARSA, UBE2J2, PAN3, BLVRA, IARS1,
ARHGAP21, IGF2BP3, ZSCAN5A, YWHAQ, FOSL1, EZR, PRMT5, CUX1, PMEPA1, UBA3, WRN, NOL10, DLGAP3, G3BP1, RPS6KC1, SLC38A2, BTNL9, ETFDH, ZZZ3, UPF2, CLSPN, AURKAIP1, ATP1B3, ST3GAL2, SMARCC1,
HMGB1, UGGT1, RBL1, DHX29, SIRAL2, NCOA7, AKAP12, TOM1L1, MXD1, EXOC1, PLAGL1, RPN2, PRKDC, H1-2, KCNQ5, MAPK1, KIF2A, BPTF, GSR, IGFBP4, ZBTB11, WDR4, PCMT1, DMTF1, VBP1,
TDG, OLA1, SLC25A12, RPAP3, ZYG11A, FBXL17, GCN1, PSMD5, PUS7, TFR2, LRP12, RELN, FYB1, GNL2, RIPOR3, UBE2G1, ATXN2, HOOK3, KMT2A, NCOA1, UBR4, SLC25A37, LRCH3, SLC20A2, TFB2M,
KDM6A, H2BC15, PHIP, RNF149, DOCK7, TUBA1B, TRAPPC11, ATAD2B, TFB1M, TMEM156, CNST, PTP4A2, AZIN1, AFF4, PSMD14, G3BP2, KIF14, CCDC138, ZXDC, ZFC3H1, RC3H2, SFTPA2, DESI2, PTBP3, KLHL18,
BCKDHB, XPR1, ZCCHC8, PACSIN2, PPM1F, KIAA1328, COPZ1, MED4, SMC4, MRTFA, SLC25A40, RPL32, LSM8, SFMBT2, NOL4L, YIPF4, PDIA3, UBE4B, HNRNPD, XPOT, CCDC6, RRM2, MED15, CCDC32, TFRC,
RUVBL1, SNRNP40, POU2F1, ITGB1, SBNO1, STRN, PHF6, ATM, NOL8, DPP8, PCSK6, CENPL, SMG6, RFC5, MAU2, KIF18B, TUBB, STXBP5, TIMCC, TXNIP, ACBD3, PYGB, IBTK, PITPNM2, BUB1,
SRPK2, BNIP2, AURKA, SSR2, HSPG2, CSNK1A1, SLC16A1, BSG, OSBPL9, VTI1A, COLGALT1, GALNT10, LARP4B, NAP1L1, LARS1, HADHA, NPL, FAM89A, CMIP, RPS11, CHCHD3, TNFAIP8, MTF2, POLR2E, GFOD1,
GAB3, ATF7IP2, SRPK1, ACTG1, BCAT1, GFPT1, SMYD4, PIP4K2A, CENPE, OPA3, YWHAZ, DBF4, HUWE1, RTN3, AFG1L, INTS10, BZW2, GAPDH, NCAPD3, RSU1, MAP4K3, DFFA, TMEM209, POLR2A, UGP2,
GALK2, NIBAN1, CREB1, CBFB, ORAI2, CEP83, POLR1A, EIF3B, PTH2R, POTEF, KIF5A, PTK2, FBXW11, GOLPH3L, UBAP2, CKAP5, TOP1, LIN52, R3HDM2, EHBP1, CDC42SE2, SPTBN2, ATP2A2, P4HA1, ERC2,
DMD, ZNF280D, PSMF1, NMT1, TRIM33, MAPK1IP1L, MLEC, MON2, ENSA, SLC6A8, PCBD2, RBMX, METTL8, CPPED1, CALR, RERE, FLNC, ZNF451, DMXL1, WDR26, DNAJA1, DNAJC11, GART, PTGES3, NOP58,
ETNK1, PDS5A, DIP2B, CTNNA1, INTS9, ITPA, DDX1, CD59, UBXN7, AK2, STRBP, GNAI3, CLASP2, DDX10, CD53, NGLY1, XPO1, MTCH2, ADNP, GTF2IRD1, FHIT, PTPN1, CENPP, KIAA0319L, MPHOSPH9,
CAPZA1, VCP, SH2B3, LONP2, ZNF714, AKAP10, ENO1, RPS3A, RPS2, LATS1, LPCAT3, CMSS1, XRCC6, EML4, ARID1A, ANO10, ACIN1, UBTF, SCFD2, CTSD, STAT3, COPB1, JMJD1C, CCDC88A, SUSD1,
MEIOB, SKIC3, MBTD1, DEK, SLC7A5, MOB1B, ASH1L, PTPRA, TMEM120B, MPP2, EXOC4, NCAM2, BRI3BP, MARCHF6, FANCC, KIF13B, EPB41, PSMD4, SLC39A14, UBQLN1, MED23, LRPPRC, SESN2

Down-regulated or lower (499):
ANGPT1, PIP5K1B, USP32, MCCC2, P4HB, GNA13, CDC42BPA, ST3GAL3, SPECC1, MPC1, MBOAT2, TNPO2, RAB10, SPG11, EIF4E, PPIG, ARL6IP1, RAB3GAP1, CDK13, SERPINB6, BIRC6, MOB3A, ANP32A, ARHGAP12, SERINC1,
CCDC12, SSH2, TEAD1, TAF15, MYO18B, S100PBP, EIF1, BAZ2B, MECP2, ANKRD17, MYO3B, MCMBP, USP47, MAP7D3, CCAR1, PELI1, MRTFB, NLRP1, GON4L, KHSRP, CLIP1, PTGER3, RPS24, PIKFYVE, TRPC4AP,
CATSPER2, TRNAU1AP, PDIA6, CLN8, UBE2K, RPS15, WAC, NSD3, COP1, ZEB2, TRIP12, LPIN2, LRSAM1, SNX14, VIM, TAF3, PPP6R2, PRKX, TPR, ARL5A, PABPC1, TMEM245, LARP1, AGPS, TNPO3,
FGGY, ETV6, PANK2, PTBP1, NSUN4, HBG1, PARK7, STRIP2, BRAF, MBD4, PTPRR, UBE3D, KMT2C, KIAA0232, PBRM1, WDR7, ALG13, TIAM2, PRKCA, GOLM2, SRRM2, CASP8AP2, GALNT2, ATP13A3, ERBIN,
LAMP2, GABRE, IPO7, EEF1D, SPATS2L, HIP1, RASSF3, SIL1, TTC7B, SOD1, PCDH9, PPM1E, ASCC3, SEMA3A, ADGRB3, RFC3, ZFPM2, PPM1B, ATAD5, MTPAP, ZNF83, KIF5B, KDELR1, RPS18, USO1,
OCIAD1, GPATCH4, PHTF2, HACE1, CYRIB, SGO1, NUDT3, USP34, RGS12, SCLT1, MICAL3, SMC3, TAOK1, GGA3, MIB1, RYR1, HNRNPC, SAMSN1, MVD, IFT88, BRD4, TM7SF3, TRAPPC8, TNRC6B, MSH2,
MAP4, NUCKS1, RPL13A, GRAP2, YES1, TGFBR3, ADGRV1, RPS23, TBK1, TLK1, ACTR3B, METTL15, ARMC1, PAFAH1B2, MED13L, XRCC5, MOB3B, LEPROT, TRIM56, CYBA, SRRM1, SEMA4B, USP6NL, FBXO11, COX8A,
AKIRIN1, ZNF236, RNF213, EIF2S2, FBXL13, SIPA1L1, TTC28, CDC73, IGBP1, VPS13B, AKAP9, MYCBP2, ZNF292, TTC3, THUMPD1, NMU, FARS2, WWOX, MTDH, PRKCSH, KIF13A, SMYD3, CDR2, ELOF1, TAC4,
MAN1A2, RAB31, SMARCA4, IGF1R, DNM2, PHACTR2, ITPRIP, RAB11FIP1, TAPBP, ARL15, RPL15, ZNF217, SYNGR2, ADAMTS3, KDM2A, ZMYM2, PPP2R5C, KCTD20, AMBRA1, FOXP1, VWA8, STXBP4, SLC39A11, RPL36, PHKB,
DSTYK, GLB1, NCR3LG1, SNRPD2, AAK1, BABAM2, DCAF7, STT3A, SELENOI, MACF1, ICE1, TPT1, MRRF, KLHDC10, SUCLG2, TBL1XR1, SKI, ILRUN, CRTC3, NBAS, KIF3B, RAD54L2, SZRD1, TLK2, CALU,
PRKACB, PTPN7, KANK2, CRPPA, NFAT5, PSMA1, ADAM10, SSH1, PHF3, CUL2, ZCCHC14, GSPT1, RMND1, REV3L, TSLIG1, TBC1D5, REDIC1, TOP2B, ANAPC10, NUMB, CLNS1A, WASF2, SPRED1, RPS6, PDIA5,
GPC5, RPL10A, LRP10, PPM1H, MBNL2, STIP1, ATRX, RCOR1, BRCA2, LMNA, CACUL1, RPRD2, PKM, MEIS2, SLC10A7, NFX1, DNAJB6, UBR2, DTNBP1, ADIPOR2, EIF5B, E2F3, MTA3, NUP58, GMDS,
YEATS2, THAP7, GAB2, NDC1, ACAP2, PIGM, XIAP, PTPRC, BICRAL, UBE2H, CEP128, STAMBP, ZFR, RNF168, MAP3K11, COMT, SNTB2, RAD9A, ATP6V0A1, SYNJ2, DENND4C, PCM1, CFH, RSBN1L, TBC1D32,
SLC2A3, SENP7, METTL16, SSBP2, RNASE3, IP6K2, SHLD2, IKBKB, SEPTIN6, RPLP0, RPL11, MTHFD1L, BMPR1A, SHPRH, ZMYND11, VEGFB, TRMU, DGCR2, LAPTM5, COMMD10, EPRS1, CELF1, ZRANB3, PARD3, PPM1G,
ANKRD11, RPS27, IMMP2L, CLASP1, ZBTB7A, RAD18, P2RX1, ATP6V0A2, TBCA, CCM2, PCNT, FNBP4, FDPS, MDN1, RAD54L, CSPP1, MBD5, DCHS2, PPP3CA, NF1, MAPKAPK5, USP1, SOAT2, IPO9, ATP7A,
MED27, PRKAR1B, PRKCB, KCNAB2, UBA6, ADAM17, PRDM4, CENPK, RNF157, PSPC1, CDC7, TMEM117, HLTF, MAML2, SPC25, CHML, SLC9A8, GRK3, KANSL1, CHD9, LCLAT1, EPHB6, SLC25A17, ITFG2, SPIRE1,
CNKSR3, POLR3A, TELO2, PTPRJ, UBC, SREK1, VOPP1, PFKP, DNAJC7, KIDINS220, MRPL13, AGAP1, GDA, CCNI, ESRRB, SND1, COL6A5, RPL12, NUDT5, EIF4G1, HNRNPU, DDX6, HDAC8, MFGE8, GTF2I,
PRELID2, CSMD1, PCGF3, PIGU, MYO1D, DDX46, ASPH, TANK, QRSL1, SLC6A6, GOLGA8B, CDKAL1, RABGAP1L, FAF1, ELOVL6, PLCL1, SORCS1, ERI1, NSD1, MAPK8IP3, MAP1B, MRPS25, SQSTM1, HLCS, NUP205,
MCM3, METAP1, VCL, PPIB, CRADD, ZKSCAN1, TJP1, SNX25, TOP6BL, NUP54, CCDC91, DNAJC1, POLG2, SGMS1, NEDD4L, SLC25A13, TAOK3, AFDN, MGA, NOL9, RFX2, ABL2, AMOTL1, NCOA3, ADAMTS6,
PEAK1, SRSF11, ST6GAL1, MCPH1, SRGAP2C, CSNK2A2, TCERG1, UBE2R2, KIAA1958, TNIK, TFDP2, AGO1, TPP2, LNPEP, GYPE, RBM3, TBC1D22A, PRKCQ, RNF217, TAF1D, EIF3H, CFDP1, BCOR, BCAS3
